Gene set: AC-90-GY03_0.01uM
Species: Homo sapiens
Database: Harmonizome dataset NIBR DRUG-seq U2OS MoA Box Gene Expression Profiles
Description: Dose=0.01uM (Novartis)
Set type: drug perturbation
Association: gene-drug perturbation associations by differential expression of gene following drug perturbation
Measurement: gene expression by RNA-seq

Increased expression (1):
- IL18 (interleukin 18)
